CPC001 HA1E 24H-trichostatin a-10.0
Homo sapiens, Enrichr library LINCS L1000 Chem Pert

Set type: genes differentially expressed after treatment with a drug or compound
Resource: https://clue.io/

Up-regulated or higher (198):
ABAT, ABCA1, ABHD2, ACAT2, ACOT11, ACOT9, ACTL7A, ADAMTS7, ADCYAP1, ADRA1A, AHCYL2, ALDH3A1, ANKRA2, ANKRD12, ANXA11, AOX1, AP1S1, APBB2, APEH, APLNR, APLP1, APMAP, APOE, ARFGEF1, ARHGDIA,
ARSD, ASPH, ATP2B1, ATP6V0A2, ATP6V0E1, AURKA, BCL6, BEST2, BHMT2, BNC2, CA4, CALU, CAPG, CASP1, CCDC177, CCNA1, CCND2, CCR9, CD163, CD58, CD68, CD81, CD8B, CD93, CDC14B,
CDK13, CDKN2A, CDO1, CFH, CMPK1, COL18A1, COPS7B, COPS8, CPNE3, CPOX, DCTN5, DDX27, DICER1, DKFZP434A062, DNAH7, DPF2, DPM2, DR1, DST, DTNB, DYNC1LI2, EHD2, EI24, EIF3A, ELK1,
ELP4, ENDOU, ENPP1, EPHA3, ETF1, FAS, FBXO24, FERMT2, FOXJ2, FRMPD1, FRS2, FZD1, GAL, GALNT3, GAR1, GHR, GK, GNA14, GOLGB1, GP9, GSC2, HAB1, HCG4B, HDAC6, HLA-DRA,
HMGXB4, HNRNPL, HSPH1, HUNK, HUS1, IFT122, IGHM, IGSF3, IL16, IL17RC, IMPG1, INHBE, INO80B, INPP5B, IPO7, ITGA10, ITGA2B, ITGB4, ITPK1, JAK3, KAT2B, KCNA3, KCNQ2, KDM6A, KDR,
KIF18B, KRIT1, LAMA3, LAP3, LEPR, LOC440434, MAP2K2, MEIS3P1, MELK, MT1G, MTERF3, MTMR7, NBR1, NCR3, NOTCH1, NPHP4, NPHS1, NPHS2, NPM1, NR0B1, NR0B2, NR4A2, NRSN2, NRTN, NUP160,
NUSAP1, OR1D2, OSBPL7, PLPBP, POGLUT2, PPP1R3D, PRAMEF11, PRG4, PRKX, PROS1, PRX, PSG3, PTGES, PTMA, RAB3GAP2, REEP4, RETREG2, SERPINA6, SHTN1, SIGLEC8, SLC17A7, SLCO5A1, SMC1A, SPAG7, SPICE1,
SYNRG, TADA3, TCP10L3, TCP11L1, TCTA, TDRD3, TEDC2, TGFBR2, TMEM230, TMEM97, UBR7, VCAM1, WASHC3, WNT7A, WSB2, XK, ZNF516, ZNF586, ZNF813, ZNF816, ZNF821, ZNF83, ZNF862

Down-regulated or lower (200):
ADM, BRD4, NOSIP, HROB, RAC2, ADCY3, LYRM1, KNL1, KNG1, FAIM, HSD17B11, CTDP1, CAV1, TCERG1, DKK3, CD52, PTGS1, BMP1, PIGB, AIMP2, HAX1, CALU, DAXX, NUS1P3, PVRIG,
BNIP1, PRDX6, BCR, FFAR2, RFX5, CYB5B, ALMS1, MMP2, CAMK2G, CD7, KIAA0485, BUB1B, ADCY2, TANC2, NOX4, ACVR1, ADGRE3, GJA5, CEP135, CPSF7, CALML4, APC2, KRAS, IL1A, AGK,
CASP3, CHRNA4, OXA1L, CALM1, ARID5B, TWF2, TOP2A, ASAH1, ALPK1, AKAP13, MNAT1, PCLAF, SHB, COL11A1, LYSET, BHMT, NUP133, BRF2, ABCB6, CBLB, CASP6, DNAJC6, PIK3C2B, DNAH9, SLC25A46,
SNHG32, POP4, RBM12B, HHLA1, COX7C, BLK, CADM4, PTGDR, JPT2, TIPARP, AOX1, FTSJ1, FGA, PSMC4, FAM13A, PUM2, CHD7, MYL9, TMED10, DST, CCKAR, COL8A1, EIF4A1, SIRT5, CENPE,
HHEX, GMIP, SH3BP5, AP1M2, CD28, PPWD1, FOXF1, AK2, AP3D1, COA1, ACSL5, CDC14A, COL6A1, C2, NFATC4, RECK, CROCC, CHAT, ACTR5, KCTD5, EYA2, CALY, ATP4B, CYFIP2, DYRK1B,
PTGER4, VPS72, ZNF395, ANAPC5, ATP2C1, DNAJC4, EIF3M, CDH4, TSPAN3, GAPDH, EPRS1, FOXI1, DCK, DNAH17, ERBIN, CTRL, PTGES, PTPN1, CPS1, ACTR2, OXCT1, CLCA1, CD47, AICDA, MAPKAPK2,
GHITM, EPHA3, GPR65, AASDHPPT, CCZ1, GET1, EIF5B, DICER1, KDELR2, BOP1, RNPS1, DUSP4, MTDH, TMCO1, PSMC6, CRYZ, CPA2, BCLAF1, DOK4, UBE2J1, ATP6V0E1, CSPG5, CTTN, ACTN4, HLA-DMA,
CRHR1, BUB1, NIPSNAP1, DDX43, NALF2, EFHD1, SMAD3, DPP3, H4C4, CETN2, CLEC7A, PLK1, CLEC4M, PXN, CDK5RAP3, GAA, KIFBP, CD244, DPYD, FDFT1, HBB, DHRS2, CDH10, TALDO1, ADD3
